Organism: Homo sapiens
Source: Harmonizome dataset LINCS L1000 CMAP CRISPR Knockout Consensus Signatures
Set type: gene perturbation
Association: gene-gene associations by differential expression of gene A following perturbation of gene B
Measurement: gene expression by L1000 assay

Increased expression (249):
NXN, CD40, PPP1R3C, CNN3, CXCL9, GNA11, VTCN1, ASPN, ARNT2, SPRED2, TMEM14B, ADAM9, DES, H1-2, TPSAB1, CPE, POSTN, SPRY1, H2AZ2, RARRES2, JCHAIN, HOXB2, SST, ZEB1, PLA2G4A,
GPNMB, DPP4, PPP1R1A, BAG2, SCGB1D2, PTGER3, FABP6, ARHGAP29, NUSAP1, SH3TC1, MAD2L1, PRKAR2B, HMGCS1, CXCL10, ODC1, CNPY3, SGCE, GNG11, SKIC2, ASPH, FIS1, IPO13, SPARCL1, RNASE1, PLN,
NVL, RBX1, CRIP2, RANBP1, ENPP2, MGP, MAOA, MEIS2, TENT4A, APOD, COL15A1, ANPEP, ARG2, PDLIM3, CST6, HSPB1, CENPU, SLC29A1, SAR1B, LDOC1, TBC1D9, TMPRSS4, IL1R1, RAB38, TMEM106C,
TGFBI, FBLN1, NMU, MED28, RGCC, MT1M, RRM2, RAD51AP1, CKS1B, IDO1, INPP5A, SC5D, TMSB15A, CXCL11, TIMM22, REG1A, SSBP2, CLGN, RAMP1, DEPP1, CFH, PEG10, FAM13A, PAK1IP1, PDCD10,
CENPM, XCL1, CP, COL6A2, SERPINF1, DPT, UAP1, HOMER2, ACTG2, CILP, HMGB2, AMDHD2, CYBRD1, NUDT1, RFC3, COMP, RACGAP1, CYB5A, EMX2, FNDC3A, ALDH1A3, TRIM13, GUK1, AURKB, BAD,
RAI2, PCK1, ADIRF, RNF115, GREM1, NEK3, NBL1, KAT2B, SDC2, GARS1, PLK2, PLVAP, CCNG2, TMEM158, ZBTB18, TESK1, ELN, INSIG2, PRSS8, VEGFB, TWF1, SERPINB8, DCK, TSPAN12, FAM114A1,
IGFBP5, TFRC, CYP1B1, CALD1, PDE2A, STC1, P3H2, GLS, ANXA4, TMEM70, CD1E, NAXD, SERPING1, SLC38A1, MTRR, GNA15, NBEA, CHKB, HMGB1, LPAR6, TBL1XR1, NPM3, FXYD2, CD9, TGFB3,
ZNF395, CCNB2, TIMP3, PFKM, FGFR2, ACSL3, MCM5, PMP22, WTAP, LYZ, EVI2A, STK3, MN1, EGLN3, MRPL12, MMP2, OGFOD3, MAPKAPK3, CCN3, AEBP1, CFB, TYMP, ABCC4, PLPPR1, PNOC,
GNMT, ADIPOR2, PLA1A, FAM117A, SPTSSA, HCRT, GTF2A2, SETMAR, FRS2, POLR2F, NPTX2, SLIT2, ORC1, SPOCK1, EXOSC4, SINHCAF, PALMD, CISH, EPS8, RPS5, SNAP29, NUPR1, GPX3, CD320, SELENOW,
STEAP1, PAIP1, TM7SF2, TNC, THAP7, CHN2, CAV1, ALDOB, HAT1, CERK, MIOS, SOCS5, S100A4, STRN3, MOSPD1, HPN, CNN1, SRP54, DTYMK, LTB, POP7, PMM2, PFN2, AZGP1

Decreased expression (250):
PITX3, S100P, CEACAM5, SERPINB5, PTCH1, TFF1, TCN1, NEBL, NTRK2, RBM34, TLE4, RNF167, GPX2, DSG3, ASCL1, NTS, TRIM29, GABRP, SERPINA1, CXCL3, FERMT1, SYT1, SPRR3, PDIA3, KRT14,
SELL, SPINK2, SCD5, ADD3, CX3CR1, EGR2, ALDH5A1, SLC2A3, SLC27A2, GPM6B, RAD23B, PI3, MARCKS, HOPX, PPBP, CDH2, ABLIM1, GM2A, DKK1, SRC, TOMM20, ELF3, RGS4, GOLGA8H, CYBA,
CA12, KLK10, PHLDA1, PAQR6, DLST, CDH17, ID4, ADM, CXCL8, PCDH9, OPHN1, FABP7, WEE1, MUC5B, AREG, ZFP36L2, DNAJC7, PTPRN2, LAMC2, SLPI, S100A7, VCL, KLF5, TCF7, NRIP3,
CPS1, NELL2, ERAP2, MACF1, SFN, TNFRSF10B, RNASET2, LIPG, HDAC6, PMP2, DUSP4, CST3, KRT6A, PPM1H, MAP2K6, AUTS2, EIF3F, PTHLH, COX4I1, HAL, ANXA6, TARBP1, HEATR1, FAR2, OXTR,
MID1IP1, ABCG2, ERP29, LRP4, DHRS2, NAV2, SOX4, SLC6A14, BMP7, PPP2R2B, LRRN3, FMO2, SHFL, MAST4, KRT1, AOC1, NPIPB3, MFAP3L, CARMIL1, CEMIP, CD81, NRN1, ERBB2, PRKCQ, FABP5,
TLR4, PCYOX1L, PLCG1, FOXL2, MKNK2, MAP7, FLRT3, TSPAN3, STK10, DSC2, MSX1, FKBP10, SIRT3, COBL, NOX1, LEFTY1, GANAB, DDR2, TNFAIP3, FBXO11, CXCL2, RALGDS, KLF4, MAPRE2, KRT5,
GLDC, LY75, ZNF264, CXCL1, WDR7, EIF2S3, GRIA2, KRT15, ATP5F1A, BEX1, IPO7, NAP1L3, SPATA20, LAMP3, SRPX2, IL2RG, AMACR, BRD2, NFAT5, EPB41L1, RRBP1, GALNT11, ALDH3B1, SLC18A1, MARCHF3,
CYP1A2, NCOA3, RCAN1, TENT5A, BLTP2, CEACAM6, BCL6, ZBTB38, ADO, MARCKSL1, ATP10B, SERPINB4, ELF1, GSTK1, ZYX, VSNL1, IER3, PEBP1, EGFR, PRR5L, CSTA, MED1, CTR9, HSPA5, RET,
TPP1, EHD3, NUCKS1, ETV1, DDX11, IGFBP4, IRS2, PNMA2, MYH10, MMP12, TACSTD2, SPRR1B, NPAS2, COX5A, PELI2, SYT11, SMAD3, ALCAM, FOXC1, MTR, TFF3, EEIG1, MEG3, PTPRZ1, TRIM44,
ENGASE, PKP3, COTL1, KLHDC8A, TBX2, CDC42SE1, TSPAN5, ABHD2, OPN3, TOX, PCYOX1, ZEB2, SLC25A37, LGALS3BP, KBTBD11, DEFB4A, B4GALT4, SEPTIN9, MLEC, GALNT12, ATP8A1, IL20RA, CXCL5, CAVIN2, TPBG

Gene set: PNLIP
pancreatic lipase. This gene is a member of the lipase gene family. It encodes a carboxyl esterase that hydrolyzes insoluble, emulsified triglycerides, and is essential for the efficient digestion of dietary fats. This gene is expressed specifically in the pancreas. [provided by RefSeq, Jul 2008] (NCBI Entrez Gene Database, 5406)
Link: https://ncbi.nlm.nih.gov/gene/5406
